Organism: Homo sapiens
Source: Harmonizome dataset Tahoe Therapeutics Tahoe 100M Perturbation Atlas
Set type: drug perturbation
Association: gene-drug perturbation associations by differential expression of gene following drug perturbation
Measurement: gene expression by RNA-seq

Increased expression (100):
NAMPT, ACSL3, FNDC3B, CD109, VGF, NEDD4L, IGF1R, HIF1A, ABTB2, FYN, SMAD3, INSIG1, CPEB2, CALU, NAV2, MYO10, RYBP, CDC73, PNPLA8, SPTBN1, ZNF292, RIPK4, KIRREL1, GBE1, INPP4B,
FMNL2, EXT1, NUP58, TANC1, ANXA5, MACROD2, JARID2, SPSB1, C1orf21, MYOF, MSMO1, LSAMP, PTK2, MKLN1, HIVEP2, EPS8, CORO1C, ZMIZ1, RHEB, LRMDA, IMMP2L, HIVEP3, NLGN1, DHX15, MACF1,
NEK7, G3BP1, PACSIN2, SEPTIN9, SAMD4A, NOS1AP, PTPRM, GLS2, RAD23B, BACE2, HNRNPU, NBAS, FBXO7, FRMD6, CTNNB1, NCAPG2, PPP2CA, FAT1, BIRC2, CADM1, ELF2, ZNF704, APP, SND1, HNRNPA2B1,
RBFOX2, REV3L, EEF1A1, NOTCH2, UBASH3B, HSP90AA1, AGAP1, CPED1, RBM33, MED15, CHST11, HYCC1, CAPRIN1, MAP4K5, SSBP3, ZBTB10, YAP1, KCNQ5, RNASE12, LHFPL2, MAML3, STOM, TRA2B, MICAL3, MMAB

Decreased expression (100):
GAPDH, VIM, FN1, MT2A, SERPINE2, IFI16, TMSB10, NUCKS1, S100A6, GDF15, HLA-B, IGFBP5, LOC112694756, EGR1, RPLP1, ENO1, EHBP1, PTMA, PABPC1, OXR1, NPAS2, PTCHD4, MT1X, RPS8, RPS19,
IFITM3, ZBTB20, P4HA1, TPR, IGFBP3, ACTG1, IER3, ARPC2, FTL, PFKFB4, COL19A1, MAGI2, TPI1, RPL37A, A2M, RPLP2, PTGS2, PKM, RPL35A, RPL34, KDM3A, ARHGAP5, RPL12, LOC102724023, RPL19,
TXNIP, S100A9, RPS12, ITPR2, EIF1, LGALS1, ARL6IP1, RPL26, TNRC6B, PRRC2C, FAM162A, RABGEF1, IFITM1, PTTG1IP, HILPDA, TAGLN2, PRKRIP1, HSP90B1, CSNK1E, RCAN1, ZKSCAN1, VDAC1, PLIN2, TIMP3, RPL23,
CD74, RPS3, TPT1, CDH19, RPS5, RPS13, CALD1, SEMA3A, KTN1, ADM, P4HB, RPS6, ZC3H7A, GNAS, RPLP0, IFITM2, FOS, SLC25A36, NDRG1, MTPN, RPS27A, MARK3, ZMYND8, TNNC1, MRPS6

Gene set: Doxycycline (monohydrate)_C32
Doxycycline (monohydrate) perturbation in C32 cell line (Tahoe Therapeutics)
